AE-78-XJ76_10uM
Homo sapiens, Harmonizome dataset NIBR DRUG-seq U2OS MoA Box Gene Expression Profiles

Dose=10uM, 3-(3-Amino-2-methylphenyl)-1-(trans-4-hydroxycyclohexyl)-6-methyl-1H-indole-5-carbonitrile, KDM1A/B targeting KDM1A (Novartis, 130201615)

Link: https://pubchem.ncbi.nlm.nih.gov/compound/130201615
Set type: drug perturbation
Association: gene-drug perturbation associations by differential expression of gene following drug perturbation
Measurement: gene expression by RNA-seq

Increased expression (77):
- KISS1 (KiSS-1 metastasis suppressor)
- MT2A (metallothionein 2A)
- MYL2 (myosin light chain 2)
- ATP6V0B (ATPase H+ transporting V0 subunit b)
- TGM2 (transglutaminase 2)
- HMGA1 (high mobility group AT-hook 1)
- MFSD2B (MFSD2 lysolipid transporter B, sphingolipid)
- MT1E (metallothionein 1E)
- NNMT (nicotinamide N-methyltransferase)
- UQCR10 (ubiquinol-cytochrome c reductase, complex III subunit X)
- HRNR (hornerin)
- RPL35 (ribosomal protein L35)
- TIMP1 (TIMP metallopeptidase inhibitor 1)
- WDR13 (WD repeat domain 13)
- RPL18A (ribosomal protein L18a)
- RPLP2 (ribosomal protein lateral stalk subunit P2)
- RPS5 (ribosomal protein S5)
- IFITM3 (interferon induced transmembrane protein 3)
- SAA2 (serum amyloid A2)
- EIF4EBP1 (eukaryotic translation initiation factor 4E binding protein 1)
- RPL30 (ribosomal protein L30)
- UBA52 (ubiquitin A-52 residue ribosomal protein fusion product 1)
- KRT18 (keratin 18)
- MYEOV (myeloma overexpressed)
- RPL28 (ribosomal protein L28)
- OAZ1 (ornithine decarboxylase antizyme 1)
- ID3 (inhibitor of DNA binding 3)
- SYTL3 (synaptotagmin like 3)
- MMP9 (matrix metallopeptidase 9)
- HDAC5 (histone deacetylase 5)
- FAU (FAU ubiquitin like and ribosomal protein S30 fusion)
- ITGB5 (integrin subunit beta 5)
- ALPL (alkaline phosphatase, biomineralization associated)
- IL18 (interleukin 18)
- RPL26 (ribosomal protein L26)
- RHOF (ras homolog family member F, filopodia associated)
- TM4SF1 (transmembrane 4 L six family member 1)
- UPP1 (uridine phosphorylase 1)
- PHC2 (polyhomeotic homolog 2)
- RPS21 (ribosomal protein S21)
- ARPC1B (actin related protein 2/3 complex subunit 1B)
- PLAUR (plasminogen activator, urokinase receptor)
- NDUFV3 (NADH:ubiquinone oxidoreductase subunit V3)
- CD63 (CD63 molecule)
- CD59 (CD59 molecule (CD59 blood group))
- ABHD14B (abhydrolase domain containing 14B)
- RPL23 (ribosomal protein L23)
- C19orf33 (chromosome 19 open reading frame 33)
- RPS18 (ribosomal protein S18)
- COX7C (cytochrome c oxidase subunit 7C)
- SPHK1 (sphingosine kinase 1)
- RPS29 (ribosomal protein S29)
- SSR3 (signal sequence receptor subunit 3)
- DNPEP (aspartyl aminopeptidase)
- LRRC8A (leucine rich repeat containing 8 VRAC subunit A)
- MRPL52 (mitochondrial ribosomal protein L52)
- CTSB (cathepsin B)
- BATF (basic leucine zipper ATF-like transcription factor)
- RPL15 (ribosomal protein L15)
- TRAP1 (TNF receptor associated protein 1)
- NME1 (NME/NM23 nucleoside diphosphate kinase 1)
- CIB1 (calcium and integrin binding 1)
- RPS17 (ribosomal protein S17)
- DCTN6 (dynactin subunit 6)
- SCG5 (secretogranin V)
- APOBEC3B (apolipoprotein B mRNA editing enzyme catalytic subunit 3B)
- FAT3 (FAT atypical cadherin 3)
- OCIAD2 (OCIA domain containing 2)
- NOP53 (NOP53 ribosome biogenesis factor)
- NDUFS6 (NADH:ubiquinone oxidoreductase subunit S6)
- LSM7 (LSM7 homolog, U6 small nuclear RNA and mRNA degradation associated)
- VGF (VGF nerve growth factor inducible)
- RPS12 (ribosomal protein S12)
- CCDC85B (coiled-coil domain containing 85B)
- GSTO1 (glutathione S-transferase omega 1)
- SNU13 (small nuclear ribonucleoprotein 13)
- RPL36A-HNRNPH2 (RPL36A-HNRNPH2 readthrough)

Decreased expression (45):
- S100A10 (S100 calcium binding protein A10)
- TMSB4X (thymosin beta 4 X-linked)
- TPM1 (tropomyosin 1)
- CPA4 (carboxypeptidase A4)
- AP1M2 (adaptor related protein complex 1 subunit mu 2)
- MDK (midkine)
- KRT17 (keratin 17)
- RTN4R (reticulon 4 receptor)
- LMBR1 (limb development membrane protein 1)
- CLU (clusterin)
- SCD (stearoyl-CoA desaturase)
- KRT75 (keratin 75)
- HR (HR lysine demethylase and nuclear receptor corepressor)
- COL1A1 (collagen type I alpha 1 chain)
- ANKRD2 (ankyrin repeat domain 2)
- FADS2 (fatty acid desaturase 2)
- SOX4 (SRY-box transcription factor 4)
- DHCR7 (7-dehydrocholesterol reductase)
- DDAH2 (DDAH family member 2, ADMA-independent)
- TGFBI (transforming growth factor beta induced)
- FSCN1 (fascin actin-bundling protein 1)
- CLDN4 (claudin 4)
- MYL9 (myosin light chain 9)
- MAGED1 (MAGE family member D1)
- POTEF (POTE ankyrin domain family member F)
- EEF1A2 (eukaryotic translation elongation factor 1 alpha 2)
- SSC4D (scavenger receptor cysteine rich family member with 4 domains)
- CNN1 (calponin 1)
- PDLIM1 (PDZ and LIM domain 1)
- NPPB (natriuretic peptide B)
- EDN2 (endothelin 2)
- PJA1 (praja ring finger ubiquitin ligase 1)
- SPARC (secreted protein acidic and cysteine rich)
- SNAPC1 (small nuclear RNA activating complex polypeptide 1)
- GSTM4 (glutathione S-transferase mu 4)
- MMP24 (matrix metallopeptidase 24)
- MARCKSL1 (MARCKS like 1)
- EHD3 (EH domain containing 3)
- FTL (ferritin light chain)
- P4HA2 (prolyl 4-hydroxylase subunit alpha 2)
- NF2 (NF2, moesin-ezrin-radixin like (MERLIN) tumor suppressor)
- HSPA1A (heat shock protein family A (Hsp70) member 1A)
- L1CAM (L1 cell adhesion molecule)
- COL16A1 (collagen type XVI alpha 1 chain)
- PCBP1 (poly(rC) binding protein 1)
